Gene list: Mouse liver 5 months vs 24 months GSE25325 aging:288
Species: Mus musculus
Database: Enrichr library Aging Perturbations from GEO
Study: GSE25325
Set type: genes differentially expressed between older and younger samples
Resource: http://www.ncbi.nlm.nih.gov/geo/

Up-regulated or higher (335):
Loricrin, Acadm, Acta1, Actb, Adh4, Ahsg, Alas1, Aldh2, Ambp, Amy2a5, Anapc13, Ang, Apoa4, Apoc1, Apoc4, Apol9a, Apol9b, Aprt, Arln, Asgr1, Asprv1, Ass1, Atf5, Atox1, Atp1b3,
Atp5mf, Atp5mg, Atp6v0e, Atp6v1e1, Azgp1, B2m, BC048546, Bcl2a1b, Bgn, Btf3, Btg1, C1qa, C1qb, C1qc, C4a, C8g, Casp1, Ccl5, Ccl8, Ccl9, Cd47, Cd52, Cd74, Cdhr5, Cela1,
Cela2a, Cfd, Cfi, Cfp, Chchd1, Cidea, Cish, Ckb, Clec2d, Clec4f, Clec4g, Clps, Clptm1l, Cops9, Coro1a, Cotl1, Cox4i1, Cox6b1, Cpa1, Crct1, Csprs, Cstb, Ctrl, Ctsc, Ctsh,
Cxcl1, Cxcl13, Cxcl9, Cyb5a, Cyba, Cyp2c37, Cyp2c67, Cyp2c70, Cyp3a13, Cyp4a14, Cyp7a1, Dbi, Dcn, Depp1, Eef1a1, Eef1g, Eif3d, Erp29, Errfi1, F9, Fam25a, Fcer1g, Fcgr4, Fcmr, Fcna,
Fdps, Fga, Fgl1, Fth1, Gadd45g, Gbp3, Gchfr, Gltp, Gm12816, Gm2a, Gm6548, Gm6988, Gnmt, Gpt2, Gpx1, Gpx4, Grn, Gsta1, Gsta2, Gsta3, Gstm1, Gstm2, Gstp2, Gstt1, Guk1,
H1f2, H2-Aa, H2-Ab1, H2-D1, H2-DMa, H2-Eb1, H2-M2, H2-T23, H2-T5, Hba-a1, Hbb-bs, Hbb-bt, Hc, Hint1, HIST1H2AP, Hnrnpc, Hp, Hpx, Hsd17b7, Hsp90b1, Ifi27, Ifi27l2a, Ifitm1, Ifitm2, Ifitm3,
Igfbp5, Igtp, Ildr2, Irgm2, Itih3, Itih4, Kng1, Krt13, Krt4, Krtcap2, Krtdap, Lamp1, Laptm5, Lcn2, Ldha, Lgals1, Lgals3, Lgals3bp, Lgmn, Lrg1, Ly6a, Ly6e, Ly86, Lyz1, Lyz2,
Man2a1, Mat1a, Mbl1, Mbl2, Mfge8, Mgst1, Mien1, Morf4l2, Mrpl14, Mrpl23, Mrpl33, Msmo1, mt-Nd4, Mt1, Psap, Mup6, Myh8, Myl3, Myl6, Mylpf, Nat8, Ndufa2, Ndufa3, Ndufa7, Nedd8,
Nnmt, Noct, Oat, Orm1, Orm2, P4hb, Pdia4, Pdlim1, Pfdn5, Phlda1, Pla2g15, Plac8, Plekhb1, Pnlip, Pnliprp1, Pomp, Ppia, Ppp1r18, Prelp, Prnp, Psma2, Psmb10, Psmb9, Psme1, Pter,
Qdpr, Rab2a, Rap1b, Reg1, Rnase1, Rnase4, Rpl10a, Rpl12, Rpl18, Rpl19, Rpl23, Rpl24, Rpl26, Rpl27, Rpl27a, Rpl3, Rpl31, Rpl32, Rpl34, Rpl35, Rpl36a, Rpl37, Rpl38, Rpl39, Rpl9,
Rplp1, Rplp2, Rps10, Rps11, Rps12, Rps13, Rps14, Rps15, Rps16, Rps19, Rps2, Rps21, Rps24, Rps26, Rps27l, Rps29, Rps3, Rps4x, Rps5, Rps6, Rps7, Rps8, Rps9, S100a1, S100a11,
S100a8, Saa1, Saa3, Saa4, Samd9l, Sds, Sec61g, Serf2, Serp1, Serpina10, Serpina12, Serpina1e, Serpina3g, Serpina3m, Serpinf2, Serping1, Sh3bgrl3, Shisa5, Sif1, Sirpa, Slc27a5, Slc40a1, Slpi, Smdt1, Sod1,
Spop, Sult1a1, Supt4b, Tagln2, Taldo1, Tbca, Tgm2, Timm8b, Tmbim4, Tmbim6, Tmem176b, Tmem256, Tmem51, Tmsb10, Tmsb4x, Tnnc2, Tnni2, Tuba1b, Ubb, Ubb-ps, Ubd, Ubg, Uba52, Ugt3a1, Ugt3a2, Uqcr11,
Uqcrh, Urah, Vsig4, Vtn, Wfdc17, Wfdc2, Xlr4a, Zeb1os1, Zg16

Down-regulated or lower (265):
Mup1, Mup3, mt-Co2, H2bc4, Ndufs3, Ephx2, Pah, Eif1, Hspa8, Aox3, Cyp3a25, Kynu, Cyp2a12, Cox6c, Stard10, Bkgd, Cyp4a12b, mt-Nd1, Cyp2d10, Sephs2, Apon, Gls2, Tkfc, G0s2, Mocs1,
Hadhb, Bcl6, Grhpr, Mup21, Csad, Crp, Aldh1l1, Ces1d, Atp5f1d, Hal, Cyp4f14, Rpl41, Slco2b1, Coxfa4, Cpt2, Me1, Inmt, Etfa, Cox5b, Slc25a5, Cers2, mt-Atp6, Comt, Nudt7, Sult2a8,
Retsat, Ndufa10, Rn18s, Creg1, Cyp4a12a, Serpina1a, Serpina1c, Sfxn1, Cps1, Baat, Kyat1, Creb3l3, Acadvl, Rcl1, Trf, Rbp4, Pgrmc1, Got2, Cyp2d26, Atp5f1c, Grcc10, Eci2, Ces1e, Cyp2e1, Gclm,
Slc38a3, Ndufa13, Pbld2, Prdx4, Elovl2, Selenbp2, Itih2, Ftcd, Nat8f1, Angptl8, Hspd1, Wbp1l, Rnf187, Mettl26, Abcb11, Ces1c, Glud1, Msrb1, Hsd17b10, Gapdh, Col18a1, Ugt2b36, Ndufs7, Scp2, Ddt,
Apoh, Acsl5, Proc, Eci1, Mup4, Sod2, Idh2, Mlycd, Aldh6a1, Uqcrc2, C6, Agmat, Tle5, Ephx1, Cyp2f2, Itih1, Cyb5r3, Ttc39c, Ftl1, Cyp3a11, Cat, Tmt1b, Atp5f1a, Cyp8b1, Klf9,
Atp5f1b, Ces1b, C3, F11, Serpina1d, Rnf125, Ces3b, Uqcrc1, Apoa2, Ces3a, Park7, Hamp2, Grb7, Masp2, Hsd3b5, Ubxn1, Dgat2, Abcd3, Ca3, Osgin1, Serpinf1, Acly, Slco1b2, Ahcy, Uroc1,
Gjb2, Akr7a5, Iqgap2, Alb, Cyp2d40, Rdh7, Slc38a4, Ak3, Tbcel, Hgfac, Afm, Hsd17b4, Hsd17b2, Bhmt2, Tdo2, Plg, Alas2, Ndufv1, Eif4ebp2, Slc6a13, H2ac19, Herpud1, Uqcr10, Atp1a1, Mup2,
Hao1, Mup5, H6pd, Cyp1a2, Cyp2c23, Gstp1, Xbp1, Slc27a2, Gsto1, Emc6, Ugt2b1, Aldh4a1, Ehhadh, Hsd11b1, Slc25a3, Aldob, Igfals, Hspa9, Dio1, mt-Nd4l, Fads1, Ndufb9, Foxa3, Mia2, Slc22a1,
Keg1, Cyp2d9, Cox5a, Hint2, Hebp1, Cox6a1, Aldh1a1, Gstz1, Ttc36, Cfb, Glrx5, Arg1, Acaa2, Syvn1, Sdc4, Acsl1, Mup20, Prdx5, Elovl5, Akr1c19, Reep6, Atp5mc3, Cyp4v3, Apoc3, Abcb4,
Eif5, Pygl, Hmgcs2, Cmtm8, Ppp1r3c, Cyp2d22, Igfbp4, Gulo, mt-Cytb, Ccs, Atxn2, Insig2, Serpina1b, Apof, Tmem254, Adh1, Rhou, Acaa1a, Hibadh, Etnppl, Scd1, Lonp2, Apoa1, Pgm2, Mug1,
Chchd10, Tst, Khk, Plin2, Cyp4f13, Suclg1, Slc25a47, Cyb5b, Gldc, Acaa1b, Arpc2, Plpp3, Fah, Ces1f, Apom
